CPC017 NPC 24H-methysergide maleate-10.0
Homo sapiens, Enrichr library LINCS L1000 Chem Pert

Set type: genes differentially expressed after treatment with a drug or compound
Resource: https://clue.io/

Up-regulated or higher (28):
AP1S1 PAPPA2 LINC00472 BTF3P11 CYP1A2 BBS9 CDC40 C14orf93 ABCC3 BNC2 DTNB ALDH6A1 CD8A CLEC1B ANGEL2 ATRX ELAVL4 ALDOA CCL18 USP22 CDK1 CD86 CNPPD1 CIB2 ATP6V1E1
DAXX KAZN APOBEC3A

Down-regulated or lower (48):
- ABCC6 (ATP binding cassette subfamily C member 6)
- ABCC8 (ATP binding cassette subfamily C member 8)
- ACAA2 (acetyl-CoA acyltransferase 2)
- ACAT2 (acetyl-CoA acetyltransferase 2)
- ADK (adenosine kinase)
- ALDH7A1 (aldehyde dehydrogenase 7 family member A1)
- ARID4B (AT-rich interaction domain 4B)
- ASIC2 (acid sensing ion channel subunit 2)
- ATP2B1 (ATPase plasma membrane Ca2+ transporting 1)
- BRD3OS (BRD3 opposite strand)
- BRD4 (bromodomain containing 4)
- CAV1 (caveolin 1)
- CD207 (CD207 molecule)
- CD24 (CD24 molecule)
- CD7 (CD7 molecule)
- CFAP68 (cilia and flagella associated protein 68)
- CHEK1 (checkpoint kinase 1)
- CHRNG (cholinergic receptor nicotinic gamma subunit)
- CIRBP (cold inducible RNA binding protein)
- CLCN7 (Cl-/H+ antiporter 7)
- CTTN (cortactin)
- CYP2C9 (cytochrome P450 family 2 subfamily C member 9)
- DCAF11 (DDB1 and CUL4 associated factor 11)
- DDX19A (DEAD-box helicase 19A)
- DDX31 (DEAD-box helicase 31)
- DLEC1 (DLEC1 cilia and flagella associated protein)
- DLGAP1 (DLG associated protein 1)
- EGOT (eosinophil granule ontogeny transcript)
- EPB41L1 (erythrocyte membrane protein band 4.1 like 1)
- FSTL3 (follistatin like 3)
- GALNT3 (polypeptide N-acetylgalactosaminyltransferase 3)
- GJB3 (gap junction protein beta 3)
- GUF1 (GTP binding elongation factor GUF1)
- HUNK (hormonally up-regulated Neu-associated kinase)
- HUS1 (HUS1 checkpoint clamp component)
- KBTBD2 (kelch repeat and BTB domain containing 2)
- KHDC4 (KH domain containing 4, pre-mRNA splicing factor)
- KLHL20 (kelch like family member 20)
- LPAR2 (lysophosphatidic acid receptor 2)
- LPCAT4 (lysophosphatidylcholine acyltransferase 4)
- NOTCH1 (notch receptor 1)
- NRCAM (neuronal cell adhesion molecule)
- PCMT1 (protein-L-isoaspartate (D-aspartate) O-methyltransferase)
- PIN1 (peptidylprolyl cis/trans isomerase, NIMA-interacting 1)
- PRAF2 (PRA1 domain family member 2)
- WASHC4 (WASH complex subunit 4)
- WDR83OS (WD repeat domain 83 opposite strand)
- ZNF586 (zinc finger protein 586)
